Organism: Homo sapiens
Source: Enrichr library RNAseq Automatic GEO Signatures Human
Set type: genes differentially expressed between conditions of a GEO RNA-seq study

Up-regulated or higher (250):
AARS1, ABCA2, ABCA3, ABCB6, ABCB8, ABCC2, ABCC4, ABCD3, ABTB3, AC013461.1, ACACA, ADA, ADCY3, AHCYL1, AKR1C3, ALDH1A1, ALDH3A2, ALDH3B1, ALG8, ANAPC16, ANAPC7, ANXA2, AP2A1, APEX1, ARHGAP11A,
ARHGAP35, ARPC1B, ARPIN, ATIC, ATP5F1A, ATP5PB, BRCA1, BRI3BP, BTBD2, C5, CACNA1H, CAD, CAMK2D, CAMKK1, CCDC57, CDCA7, CDK5RAP3, CELSR1, CELSR2, CENPH, CFAP97, CHAF1A, CMTM4, CNNM1, CNTN1,
COQ5, COQ9, COX11, COX15, CPLX2, CPSF3, CRAT, CRYZ, CTDSPL, CUEDC1, CUTC, CUX1, CXXC5, DARS2, DCTN2, DERA, DFFA, DHFR, DHTKD1, DIS3L, DLD, DNM1, DNMT1, DOCK1, DTD2,
DYNC2I2, ECH1, EEF1A2, EHD2, EIF2AK1, EIF4EBP1, EPB41L1, ERGIC1, ERMP1, ESD, ETFB, EXOC4, FADS1, FADS2, FAM234A, FANCD2, FANCL, FASTK, FBXO17, FECH, FGFR4, FH, FN3KRP, G6PC3, G6PD,
GABRB3, GANAB, GCLC, GCSH, GPAA1, GSR, H6PD, HDAC4, HELLS, HIBADH, HIP1, HNRNPR, HP1BP3, HPGD, IARS1, IDH2, IPO4, IPO9, KANK2, KATNIP, KLHDC2, KNTC1, LACTB2, LANCL1, LARS1,
LLGL2, LRP8, LTA4H, MAPKAP1, MARS1, MBTPS2, MCTS1, ME1, METTL23, MGAT5B, MGLL, MMP24, MPHOSPH9, MRC2, MRPS16, MSH2, MSH6, MTHFD1, MTR, MTUS1, MYEF2, MYO18A, MYO5C, NAE1, NDRG3,
NFIC, NIPSNAP1, NIPSNAP2, NIT2, NLN, NSD2, NSMCE4A, NT5DC2, NTRK3, NUP210, ODF2, OPA1, PACS2, PAICS, PAQR4, PARPBP, PARVB, PBX1, PCDH9, PCYOX1, PDE7B, PDHA1, PDXK, PFAS, PFN2,
PGD, PHKB, PIGU, PIR, PLCXD1, POLD1, POLD2, PPP2R2C, PRKCA, PRKDC, PSIP1, PTPRS, RABL6, RAI1, RBBP7, RFC4, RHNO1, RHOBTB1, RPL10A, RPL3, RRM1, RUSF1, RUVBL2, SCARA3, SCD,
SEPTIN9, SGSM2, SH3PXD2B, SHANK2, SHLD2, SHMT1, SKAP2, SKIC3, SKIC8, SLC25A43, SLC29A4, SLC47A1, SLC7A11, SLIT3, SMARCC2, SMIM14, SORT1, SREBF2, SSU72, ST6GAL2, STEAP3, STRA6, STRADA, SUCLG2, SULT2B1,
TACC2, TAF15, TAX1BP3, TBC1D14, TBC1D16, TBCD, TGFBR2, TGOLN2, THRA, THSD7A, TIMELESS, TKT, TMEM256, TPCN1, TRAP1, TRAPPC9, TRIM16L, UACA, UBASH3B, USP40, VPS35L, WASHC5, WDR76, ZER1, ZNF609

Down-regulated or lower (250):
MAP3K8, HSPB8, ZFP36L2, MAP2K3, UBN2, NR4A1, PARP10, SPHK1, PML, BLZF1, ENC1, FBN1, CCL5, ITPRIP, HERC6, TSPYL2, TDRD7, NCEH1, OASL, TOB2, ISG15, DRAM1, NEK7, PSME2, USP18,
PMAIP1, PARP12, SP110, DUSP5, RNF19B, BIRC3, ANTXR2, NCKAP5L, SLFN5, IRF9, C1S, MAST4, BPGM, TICAM1, SDC4, FOXN2, DTX3L, C1QTNF1, CD44, PARP9, TYMP, RGS2, KMT2B, FAM222A, PLCG2,
IFITM3, LGALS8, CSRNP1, CEACAM1, FRMD6, CD68, NFKBIA, OAS2, NXF1, ITGA2, RCAN1, ZNF385A, NUTM2D, NLRC5, SAR1A, NFKB1, SAMD9, PIGA, JUN, B3GNT2, FNDC3A, GADD45A, XAF1, GRB10, NFE2L3,
IFIH1, BBC3, HIP1R, TRIM8, MXD1, EPHA2, RND1, FOSB, TNIP1, CRTC2, RIOK3, H2BC21, ETS1, ERN1, ZNFX1, RIGI, CASP10, PYGM, AMOTL2, EAF1, ISG20, DDX60, ITGA5, TENT5A, UBE2L6,
ZYX, BIRC2, IRF7, PCF11, NECTIN2, MAFF, ETV3, TNFAIP3, HLA-C, KLF4, CDCP1, KDM6A, KDM6B, TAP2, TRANK1, SHFL, CHD2, MAP4K4, IFI16, SERPINE1, NAV3, MYD88, MDM2, LGALS3BP, ATOSB,
RBBP6, LAMC2, CYLD, RYBP, SUCO, B2M, SOD2, RP11-466G12.3, IRF1, GDF15, ZC3H12A, LYN, RNF145, IFIT1, APOL6, KLHL21, HERC5, TRAF1, SH3RF1, RPS6KC1, CDKN1A, EHD1, USF1, CLDN4, IFIT3,
FRS2, PRKD2, ANGPTL4, TRIM25, IL7R, IFIT2, HLA-A, FAS, SEMA4B, TUFT1, MGAT5, IFIT5, DEDD2, GPX3, PANX1, CLDN1, ZNF654, HLA-E, DUSP6, HBEGF, B4GALT5, TAP1, WARS1, VPS37B, APOL1,
BRD2, FAM53C, BTN2A1, OGFR, PIP5K1A, FGF2, CCN2, SPRY4, TNFAIP2, FZD4, PPP1R18, HLA-B, NFKB2, ZBTB43, IER3, NEU1, TRIM26, HELZ2, OAS3, PIK3R3, VANGL2, APOL2, NKX3-1, SPAG9, TRIM69,
TRIM21, VGLL4, KDM4A, CD274, SERTAD1, CSF1, NT5E, PLAU, IFI6, ICAM1, UBE2Z, ATF3, SMURF2, PNP, CDC42SE1, ACHE, SLC2A13, SP100, NFKBIE, ZBTB32, STAT2, IRAK2, WTAP, TNFRSF10A, SLC71A1,
F11R, LAMB3, CFLAR, ZC3HAV1, IL32, KDM7A, GFPT2, TRIM38, RELB, CXorf38, PLAUR, RP2, MX1, OAS1, SYT1, LRCH1, PLSCR1, MCL1, PARP14, TNFRSF10D, CCN1, CXCL5, PPP1R15A, DCUN1D3, EFNB2

Gene list: Influenza Virus Lncrna A549 GSE121155 1
Study: GSE121155
